Organism: Homo sapiens
Source: Harmonizome dataset Carcinogenome Chemical Perturbation Carcinogenicity Signatures
Set type: small molecule perturbation
Association: gene-small molecule perturbation associations by differential expression of gene following small molecule perturbation
Measurement: gene expression by L1000 assay

Increased expression (30):
- CLNS1A (chloride nucleotide-sensitive channel 1A)
- CCL2 (C-C motif chemokine ligand 2)
- AAMDC (adipogenesis associated Mth938 domain containing)
- KIF5C (kinesin family member 5C)
- ALG8 (ALG8 alpha-1,3-glucosyltransferase)
- RSF1 (remodeling and spacing factor 1)
- PKN1 (protein kinase N1)
- SNX11 (sorting nexin 11)
- HOXA5 (homeobox A5)
- NARS2 (asparaginyl-tRNA synthetase 2, mitochondrial)
- EMSY (EMSY transcriptional repressor, BRCA2 interacting)
- DCUN1D4 (defective in cullin neddylation 1 domain containing 4)
- THAP12 (THAP domain containing 12)
- CGRRF1 (cell growth regulator with ring finger domain 1)
- TRAK2 (trafficking kinesin protein 2)
- COA4 (cytochrome c oxidase assembly factor 4 homolog)
- GPER1 (G protein-coupled estrogen receptor 1)
- HBA1 (hemoglobin subunit alpha 1)
- HMOX1 (heme oxygenase 1)
- RAB21 (RAB21, member RAS oncogene family)
- CCNA1 (cyclin A1)
- KCTD14 (potassium channel tetramerization domain containing 14)
- CNPY3 (canopy FGF signaling regulator 3)
- OLFML2B (olfactomedin like 2B)
- WDR6 (WD repeat domain 6)
- BLMH (bleomycin hydrolase)
- GAB2 (GRB2 associated binding protein 2)
- CACNA2D3 (calcium voltage-gated channel auxiliary subunit alpha2delta 3)
- UVRAG (UV radiation resistance associated)
- HBB (hemoglobin subunit beta)

Decreased expression (16):
- SNCA (synuclein alpha)
- GDF15 (growth differentiation factor 15)
- CHIC2 (cysteine rich hydrophobic domain 2)
- TRIB3 (tribbles pseudokinase 3)
- KIF14 (kinesin family member 14)
- BASP1 (brain abundant membrane attached signal protein 1)
- CRK (CRK proto-oncogene, adaptor protein)
- C2CD5 (C2 calcium dependent domain containing 5)
- SAA4 (serum amyloid A4, constitutive)
- SAA2 (serum amyloid A2)
- LBP (lipopolysaccharide binding protein)
- RPL18A (ribosomal protein L18a)
- MTERF3 (mitochondrial transcription termination factor 3)
- CASZ1 (castor zinc finger 1)
- IGFBP1 (insulin like growth factor binding protein 1)
- PPP1R15A (protein phosphatase 1 regulatory subunit 15A)

Set: CRCGN017_MCF10A.TP53.M_24H:D10
lg100754 1.0 um perturbation at 24 h in MCF10A.TP53.M (Carcinogenome)
